Gene list: CRCGN015_MCF10A.WT.HP_24H:D06
Species: Homo sapiens
Database: Harmonizome dataset Carcinogenome Chemical Perturbation Carcinogenicity Signatures
Description: fm550 perturbation at 24 h in MCF10A.WT.HP (Carcinogenome)
Set type: small molecule perturbation
Association: gene-small molecule perturbation associations by differential expression of gene following small molecule perturbation
Measurement: gene expression by L1000 assay

Increased expression (19):
- SNAP25 (synaptosome associated protein 25)
- CHMP6 (charged multivesicular body protein 6)
- DYRK3 (dual specificity tyrosine phosphorylation regulated kinase 3)
- BZW2 (basic leucine zipper and W2 domains 2)
- ACAA1 (acetyl-CoA acyltransferase 1)
- LGI1 (leucine rich glioma inactivated 1)
- NEFM (neurofilament medium chain)
- NSG2 (neuronal vesicle trafficking associated 2)
- COMP (cartilage oligomeric matrix protein)
- STMN2 (stathmin 2)
- CADM1 (cell adhesion molecule 1)
- SCG3 (secretogranin III)
- RGS7 (regulator of G protein signaling 7)
- HAT1 (histone acetyltransferase 1)
- TBC1D10C (TBC1 domain family member 10C)
- RAG1 (recombination activating 1)
- TTYH1 (tweety family member 1)
- SNAP91 (synaptosome associated protein 91)
- SMIM40 (small integral membrane protein 40)

Decreased expression (15):
TEX10 HMG20B ITFG1 PRPF4 JMJD6 ARID4B LAP3 MSN HOXA5 MAP4K4 CREG1 DNAJA3 MTERF3 ADGRE5 NRIP1
